Gene set: GSE199606 6 V 4 RICIN MOUSE
Species: Mus musculus
Database: Enrichr library RummaGEO DrugPerturbations 2025
Study: GSE199606
Set type: genes differentially expressed after treatment with a drug or compound
Resource: https://rummageo.com/

Up-regulated or higher (339):
Naif1, Relb, Stip1, Camk2d, Alkbh1, Dnaja3, Ppp1r12b, Strbp, Npas2, Secisbp2, Proca1, Wdfy2, Wsb1, Cdin1, Mettl8, Cbr4, Dusp8, P2rx5, Thbs1, Tcfl5, Edrf1, Nrg1, Atf1, Ears2, Polr2m,
Dcdc2a, Xrcc6, Rnd1, Oxtr, Ttc4, Opa3, Fat2, Stxbp4, Suz12, Spmip1, Kdm2b, Kbtbd7, Dlgap1, Gja5, Nrcam, Slc26a1, Pnrc1, Emx2, Depdc5, Terb1, Inpp4b, Trim17, Tnc, Mgat5b, Plagl1,
Fbxw4, Eif5, Zmat1, H3c1, Rrp12, Zfp827, Mrps16, Nup50, Gpnmb, Srbd1, Dpy19l3, Zbtb24, Med13, Traf1, Nup98, Zhx2, Gadd45b, Akirin2, Zscan22, Bclaf3, Creg2, Derl3, Tnfrsf12a, Msx2, Dpm2,
Zswim4, Itih3, Lyst, Rab3gap2, Ghdc, Abitram, Hspbap1, Spty2d1, Zkscan5, Stx11, Zbtb17, Rbm5, Tardbp, Uts2r, METTL2A, Ptk2, Elavl1, Flvcr1, Cxcl12, Cdc73, Ccdc120, Col11a2, Supv3l1, Gemin5, Spg11,
H2ac4, Khdc4, Hephl1, Fosb, Tnfsf13b, Plk2, Nt5m, Samd14, Bend4, Phlda3, Ash1l, Dcaf1, Egr1, Lrrc27, Elac2, Arl4c, Saxo6, Pth1r, Hsd17b7, Slc25a25, Fgd3, Zbtb9, Nudt18, Xk, Sack1g,
Ppp4r2, Abtb2, Tecta, Itih1, Aen, Hsph1, Gprasp1, Btaf1, Cpeb2, Akap4, Zbtb21, Dglucy, Tomm40l, Fos, Ube2e2, Ptrh1, Spon2, Nrsn1, Dhcr7, Bmal1, Ints10, Ppp2r2a, Ercc6, Zfp507, Myc,
Rbm25, Actn1, Dusp10, Jchain, Kdm5c, Dclk1, Atp11b, Chd2, Twist1, Inka2, Grb14, Zfp672, Tgif2, Wdr70, Fam110b, Tmem89, Hspa2, Slc20a1, Tnfsf15, Itgav, Map3k14, Pdk4, Supt3, Plppr5, Fitm2,
Ddx27, Mrpl17, Ino80, Igsf10, Ythdf3, Slc25a1, Faf1, Cftr, G0s2, Pknox1, Npy, Ckb, Egr4, Arid5a, Lelp1, Dusp14, Ms4a2, Gapt, Kcnk5, Zmynd15, Kcnj11, Cish, Nudt4, Isg20l2, Prpf19,
Prkci, Mettl4, Wdr4, Fosl1, Cul3, Ints6, Filip1l, Slc18b1, Ythdc1, Papss2, Yrdc, Pdcd11, Flrt3, Parp2, Mmaa, Luc7l, Baz1b, Rims4, Phtf2, Bcl6, Stum, Psip1, Caprin2, Gfm2, Xpnpep3,
Zfat, Il11, Bcar1, Accs, Pds5a, Mdn1, Dusp13a, Acss2, Sdf2l1, Col15a1, Rybp, Sfpq, Fzd5, Timm9, Hnrnpu, Atg16l2, Ankrd1, Hspa4, H3c13, Epha2, Mdm2, Agl, Tnfrsf10b, Thada, Simc1,
Khdrbs3, Wrap53, Hnrnpm, Tshr, Epha4, Naa15, Snd1, Lhfpl2, Avpr1a, Foxj3, Igsf9b, Grhl3, Crkl, Ppp1r10, Ddx24, Rnf122, Ccn1, Trpc5, Alg8, Efcab3, Trp53bp1, Nfya, H1f2, Urb2, Bnip1,
Rasl11b, Mix23, Prpf38b, Ifrd1, Shc4, Zranb3, Papola, Tab2, Taf15, Rps27a, Mterf4, Map2, Slc7a6os, Thoc6, Cttnbp2, H1f4, Hexb, Lrig1, Ppp1r15a, Syt12, Wdr33, Top1mt, Pwp2, Nfil3, Sntb2,
Tada2a, Cnpy3, Ubap1, Epc1, Angptl8, Pgap1, Tmprss9, Cyld, Otud1, Best2, Ppp1r12a, Acly, Slc4a7, Pspc1, Pglyrp2, Cdk12, Ralgapa1, Sc5d, Cimap1c, Mthfd1, Klf6, Hsp90ab1, Sema3a, Hk2, Slc5a3,
Bmp15, Nol11, Tpcn2, Nabp1, Ankrd13c, H2ac25, Srrm4, Gdnf, Leo1, Il13ra2, Tial1, Osbpl5, Sae1, Fubp1

Down-regulated or lower (366):
Cpt1a, Tollip, Slc43a3, Mctp1, Ccl22, Dab2, F10, Pfkp, Sav1, Klhl23, Kalrn, Enpp4, Sowahd, Carmil1, Xdh, Sord, Frat1, Dcstamp, Fkbp5, Jade2, Wrnip1, Cnot12, Lztr1, Rin3, Cilk1, Cpne6,
Ptpn13, Cenpb, Proz, Pim1, Os9, CYP2F1, Htr2c, Cd14, Rnf180, Zbtb48, Sgsm3, Slc13a3, Rab15, Actn4, Slc9a4, Man2a1, Osbpl2, Erbb3, Apc, Dnajc14, Napsa, Nr1d1, Cdipt, Maf1, Mapk3,
Capn2, Prdx5, Plac9, Mxd4, Chi3l1, Flot2, Ccbe1, Sorcs2, Iqgap1, Gria3, Cpeb3, Pgm2l1, Tinagl1, Mocs1, Rhpn2, Sft2d2, Nox1, Hlf, Fmnl2, Slc16a9, Kcnn3, Ch25h, Cdc42bpg, Rffl, Gtf2a1l,
Dapk3, Cyp4v3, Rnf145, Mpig6b, Rsph14, Tmub2, Tmem243, Bcl2l2, Zfyve1, Ccny, Nfe2l1, Nmb, Tcf23, Glul, Slc34a2, Lifr, St6galnac2, Rasl10b, Ly75, Wnt10b, Fibin, Vnn1, Atp10a, RNASET2, Cgn,
Rapgef3, Nnat, Plp2, Tacc1, Sult1a1, Epha1, Bicc1, Hivep3, Pde9a, Dtd2, Gramd2a, Fam76a, Med9, Itga7, Nudt22, Anxa6, P2rx1, Cpm, Sfta2, Bmf, Pdgfra, Ifnar2, Epb41, Rasgef1a, Mcemp1,
Tnfrsf9, Pnpla5, Spryd3, Kctd12, Arhgap10, Trpv6, Adipor1, Slc39a2, Rps6ka1, Slc7a2, Bcl2l1, Cd93, Hif3a, Doc2b, F7, Ca4, Hmgcs2, Cd33, Gnmt, Tmprss4, Arl14ep, Per2, Ptgs1, P2ry2, Ptprf,
P2ry14, Tmem59, Wipf3, Tex11, Slc25a10, Ubald2, Tfdp2, Fzr1, Capzb, Lrp2, Gnptab, Abtb1, Pskh1, Dyrk2, Cdk6, Tmem50a, Sgpp2, Fth1, Lrp12, Itga3, Mindy1, Tef, Cyth3, Ddhd1, Fpr1,
Tg, Cdkn1b, Fabp1, Abhd17c, Dusp7, Sema4a, Inpp5k, Ifngr2, Il34, Sars1, Mapk13, Clic4, Tagln2, Ms4a8a, Col4a3, Sh2d3c, Clcn7, Cyb561, Ston1, Kif13a, Tpm3, B4galt1, Sulf2, Cldn1, Myo1c,
Pknox2, Dmxl2, Ehd4, Glmp, Becn1, Tsku, Fez2, Cracdl, Dock5, Ppp3ca, Mid1ip1, Gpr146, Itga9, Trak2, Arpin, Il1a, Lpar3, Dcxr, Rin2, Cttn, Trip10, Endod1, Il1b, P4ha2, B3gnt7,
Tcf7l2, Hectd3, Cracd, Vav3, Inpp5b, Naxd, Kctd1, Tm9sf1, Pdzd8, Ackr2, Ntn4, Ssmem1, Tcn2, Dtna, Plet1, H6pd, Itgax, Fpr2, Pdzk1ip1, Kctd10, Eppk1, Akt3, Slc5a1, Slc49a4, Sntb1,
Ilk, Cnppd1, Prdm1, Mtch1, Mosmo, Ddx23, Scnn1a, Lmcd1, Acvr1b, Hdac4, Slco2a1, Cdyl, Nt5e, Ttc5, Zfyve21, Olr1, Susd4, Rab12, App, Prkch, Ephx1, Sowahc, Setd7, Tmod1, Nrp2,
Lima1, Shc1, Map3k6, Tmem254, Slc22a5, Tmem164, Per3, Nr1d2, Zbtb42, Cd80, Galnt18, Bhlhe41, Pilra, Bcan, Dbp, Timp3, Spint1, Tmc4, Atp1b1, Pcolce2, Ralbp1, Hs3st1, Nras, Porcn, Sv2b,
Plxnb2, Rnf144b, B3gnt3, Tspan4, Slc11a2, Dusp23, Tmtc1, Lcn2, Tmem132d, Atp1a1, Lpcat1, Cyb5r3, Bcam, Marcks, Cdc42ep5, Qsox1, Xpot, Nr1h2, Slc36a4, Ccdc149, Myrip, Ccl17, Klhl21, Rbms2, Aff1,
Trim29, C1qtnf1, Mat1a, Myo18a, Tbc1d2b, Clip4, Csrp1, Setd3, Ager, Mlc1, Plxna2, Fam89a, A4galt, Kdsr, Tob2, Plpp1, Fzd6, Slc39a4, Slc35f6, Fam107a, Eif4g1, Hyal1, Steap2, Ehd1, Serinc2,
Klf13, Slc9a2, Pik3r6, Itih4, Clec7a, Kazn, Atp2b1, Pitpnb, Slc52a3, Klhl24, Map3k3, Acaa1a, Slc6a9, Klhl2, Rapgef4
